# Rapamycin_A-427

Organism: Homo sapiens
Source: Harmonizome dataset Tahoe Therapeutics Tahoe 100M Perturbation Atlas
Set type: drug perturbation
Association: gene-drug perturbation associations by differential expression of gene following drug perturbation
Measurement: gene expression by RNA-seq

Rapamycin perturbation in A-427 cell line (Tahoe Therapeutics)

Increased expression (100):
SFPQ, NFAT5, RPS3, ZSWIM6, CELF2, UAP1, HIVEP2, EEF2, PCBP2, MARCHF4, PPP6R3, LUC7L3, CMIP, DDX5, HERC4, NCEH1, MED13L, EDN1, YBX3, CCNL1, INTS6, FXR1, CALR, EXOC6B, ERC1,
TMCC1, GSK3B, ZBTB20, CCDC88A, CALD1, HSP90AB1, KMT2C, SPAG9, NFIB, DPYD, BNIP3L, NEGR1, RPL21, ERBIN, PLK2, DENND5A, EIF3A, AKAP9, PRRC2C, ARID4B, PICALM, REV3L, FBXL20, CLPTM1L, NEK7,
FLNA, OXR1, KTN1, NRXN3, KDM6A, RB1CC1, KDM5A, RPS12, MYL12B, BCAS3, PCM1, RPL9, RAPGEF6, PPP1R15A, DIAPH1, LPP, SYT1, NSUN6, RAPGEF2, CSGALNACT1, DST, RFX3, TEAD1, GPBP1, NIPBL,
CARD16, ANKRD17, GABARAPL1, RPL13A, KMT2D, CEP70, DRAP1, SON, RPL26, CEP192, ZFAND3, CRISPLD1, CRIM1, IGF2BP2, AKT3, BAZ2A, TOP1, FRYL, ARHGAP12, CAMK2D, BRWD1, PTMS, CAMSAP2, POU2F1, SLC2A3

Decreased expression (100):
- GAPDH (glyceraldehyde-3-phosphate dehydrogenase)
- SEMA3A (semaphorin 3A)
- MMP12 (matrix metallopeptidase 12)
- ALDH1A1 (aldehyde dehydrogenase 1 family member A1)
- AREG (amphiregulin)
- SCD (stearoyl-CoA desaturase)
- ACTG1 (actin gamma 1)
- ASPH (aspartate beta-hydroxylase)
- ERO1A (endoplasmic reticulum oxidoreductase 1 alpha)
- NHSL1 (NHS like 1)
- LRRTM4 (leucine rich repeat transmembrane neuronal 4)
- CUBN (cubilin)
- ERRFI1 (ERBB receptor feedback inhibitor 1)
- RPL35A (ribosomal protein L35a)
- MKI67 (marker of proliferation Ki-67)
- ROBO2 (roundabout guidance receptor 2)
- PITPNC1 (phosphatidylinositol transfer protein cytoplasmic 1)
- BCHE (butyrylcholinesterase)
- AHNAK (AHNAK nucleoprotein)
- HSPD1 (heat shock protein family D (Hsp60) member 1)
- NDUFV2 (NADH:ubiquinone oxidoreductase core subunit V2)
- SLC38A1 (solute carrier family 38 member 1)
- DCBLD2 (discoidin, CUB and LCCL domain containing 2)
- H1-0 (H1.0 linker histone)
- SERPINB2 (serpin family B member 2)
- VIM (vimentin)
- ITGB1 (integrin subunit beta 1)
- TAS2R14 (taste 2 receptor member 14)
- HSP90B1 (heat shock protein 90 beta family member 1)
- VMP1 (vacuole membrane protein 1)
- TPM4 (tropomyosin 4)
- LDHB (lactate dehydrogenase B)
- KPNB1 (karyopherin subunit beta 1)
- ACTR2 (actin related protein 2)
- TMEM123 (transmembrane protein 123)
- HSPA5 (heat shock protein family A (Hsp70) member 5)
- FTL (ferritin light chain)
- ANXA1 (annexin A1)
- TUBB (tubulin beta class I)
- PCDH7 (protocadherin 7)
- XPO1 (exportin 1)
- S100A10 (S100 calcium binding protein A10)
- MTAP (methylthioadenosine phosphorylase)
- MYL12A (myosin light chain 12A)
- ENO1 (enolase 1)
- IPO7 (importin 7)
- EIF1 (eukaryotic translation initiation factor 1)
- CCND1 (cyclin D1)
- PCDH9 (protocadherin 9)
- ZNF804A (zinc finger protein 804A)
- RPLP1 (ribosomal protein lateral stalk subunit P1)
- CANX (calnexin)
- PRKDC (protein kinase, DNA-activated, catalytic subunit)
- YWHAZ (tyrosine 3-monooxygenase/tryptophan 5-monooxygenase activation protein zeta)
- IFIH1 (interferon induced with helicase C domain 1)
- HSPA9 (heat shock protein family A (Hsp70) member 9)
- RPL38 (ribosomal protein L38)
- ATP5F1B (ATP synthase F1 subunit beta)
- RPL19 (ribosomal protein L19)
- SQSTM1 (sequestosome 1)
- ITGBL1 (integrin subunit beta like 1)
- EDARADD (EDAR associated via death domain)
- H3-3B (H3.3 histone B)
- SPATS2 (spermatogenesis associated serine rich 2)
- S100A6 (S100 calcium binding protein A6)
- RPL8 (ribosomal protein L8)
- TUBA1B (tubulin alpha 1b)
- TPI1 (triosephosphate isomerase 1)
- PDE4D (phosphodiesterase 4D)
- RPS29 (ribosomal protein S29)
- ADGRG6 (adhesion G protein-coupled receptor G6)
- NAV3 (neuron navigator 3)
- TAF15 (TATA-box binding protein associated factor 15)
- RPS6 (ribosomal protein S6)
- BRI3BP (BRI3 binding protein)
- HSPB1 (heat shock protein family B (small) member 1)
- RAB1A (RAB1A, member RAS oncogene family)
- WDR45B (WD repeat domain 45B)
- MAP1B (microtubule associated protein 1B)
- TM4SF1 (transmembrane 4 L six family member 1)
- WNK1 (WNK lysine deficient protein kinase 1)
- BIRC2 (baculoviral IAP repeat containing 2)
- PTMA (prothymosin alpha)
- RPS21 (ribosomal protein S21)
- YAP1 (Yes1 associated transcriptional regulator)
- PRR11 (proline rich 11)
- YEATS2 (YEATS domain containing 2)
- KCMF1 (potassium channel modulatory factor 1)
- PDIA3 (protein disulfide isomerase family A member 3)
- CCT8 (chaperonin containing TCP1 subunit 8)
- NLGN1 (neuroligin 1)
- RPS16 (ribosomal protein S16)
- EHBP1 (EH domain binding protein 1)
- RPS13 (ribosomal protein S13)
- DLGAP1 (DLG associated protein 1)
- LOC112694756 (uncharaterized LOC112694756)
- YWHAE (tyrosine 3-monooxygenase/tryptophan 5-monooxygenase activation protein epsilon)
- CDK17 (cyclin dependent kinase 17)
- NUCKS1 (nuclear casein kinase and cyclin dependent kinase substrate 1)
- NFE2L2 (NFE2 like bZIP transcription factor 2)
